# Increased sensitivity to drug in hTERT-RPE1, Olaparib 0.5 µM

Organism: Homo sapiens
Source: BioGRID ORCS
Library: TKO (Toronto Knockout) v1 (CRISPRn, knockout, Cas9)
Format: Pool, negative selection
Genes scored: 15463
Analysis: DrugZ
Study: Zimmermann M (2018), PMID 29973717

Authors screened for genes whose KO resulted in decreased cell proliferation in the presence of olaparib|High confidence hits (FDR<=1% + >=2 cell lines at FDR<=10%)|Mutants are enhancers of PARP-inhibition cytotoxicity

Hits (61):
- IMP3 (IMP U3 small nucleolar ribonucleoprotein 3): Z-score -7.19
- CPN2 (carboxypeptidase N subunit 2): Z-score -6.69
- ATM (ATM serine/threonine kinase): Z-score -6.39
- PTPA (protein phosphatase 2 phosphatase activator): Z-score -6.24
- MUS81 (MUS81 structure-specific endonuclease subunit): Z-score -5.64
- WDR76 (WD repeat domain 76): Z-score -5.45
- GGNBP2 (gametogenetin binding protein 2): Z-score -5.27
- ESCO2 (establishment of sister chromatid cohesion N-acetyltransferase 2): Z-score -5.16
- NOP14 (NOP14 nucleolar protein): Z-score -5.12
- ACSL4 (acyl-CoA synthetase long chain family member 4): Z-score -5.05
- RUVBL1 (RuvB like AAA ATPase 1): Z-score -5.05
- CDC73 (cell division cycle 73): Z-score -4.95
- CCT4 (chaperonin containing TCP1 subunit 4): Z-score -4.95
- KIF20A (kinesin family member 20A): Z-score -4.92
- FNDC3B (fibronectin type III domain containing 3B): Z-score -4.87
- HELLS (helicase, lymphoid specific): Z-score -4.78
- DLX3 (distal-less homeobox 3): Z-score -4.67
- CD2BP2 (CD2 cytoplasmic tail binding protein 2): Z-score -4.67
- INTS7 (integrator complex subunit 7): Z-score -4.67
- GHR (growth hormone receptor): Z-score -4.64
- SACM1L (SAC1 like phosphatidylinositide phosphatase): Z-score -4.45
- SF3B3 (splicing factor 3b subunit 3): Z-score -4.34
- FANCA (FA complementation group A): Z-score -4.16
- RNASEH2C (ribonuclease H2 subunit C): Z-score -4.16
- EME1 (essential meiotic structure-specific endonuclease 1): Z-score -4.07
- ARGLU1 (arginine and glutamate rich 1): Z-score -4.06
- RNASEH2A (ribonuclease H2 subunit A): Z-score -4.03
- CDK5 (cyclin dependent kinase 5): Z-score -4
- WDR48 (WD repeat domain 48): Z-score -4
- TIPRL (TOR signaling pathway regulator): Z-score -4
- SARS1 (seryl-tRNA synthetase 1): Z-score -3.99
- XKR7 (XK related 7): Z-score -3.86
- KDM8 (lysine demethylase 8 (putative)): Z-score -3.79
- EMSY (EMSY transcriptional repressor, BRCA2 interacting): Z-score -3.75
- PHF12 (PHD finger protein 12): Z-score -3.74
- PALB2 (partner and localizer of BRCA2): Z-score -3.73
- URB1 (URB1 ribosome biogenesis factor): Z-score -3.68
- BRD8 (bromodomain containing 8): Z-score -3.6
- SWI5 (SWI5 homologous recombination repair protein): Z-score -3.58
- DDX46 (DEAD-box helicase 46): Z-score -3.48
- LIG1 (DNA ligase 1): Z-score -3.41
- BARD1 (BRCA1 associated RING domain 1): Z-score -3.4
- RNASEH2B (ribonuclease H2 subunit B): Z-score -3.36
- NUP62 (nucleoporin 62): Z-score -3.33
- SMC6 (structural maintenance of chromosomes 6): Z-score -3.31
- EPN1 (epsin 1): Z-score -3.25
- AUNIP (aurora kinase A and ninein interacting protein): Z-score -3.25
- SF3B5 (splicing factor 3b subunit 5): Z-score -3.17
- FAAP24 (FA core complex associated protein 24): Z-score -3.17
- PPP1R8 (protein phosphatase 1 regulatory subunit 8): Z-score -3.1
- CHD1L (chromodomain helicase DNA binding protein 1 like): Z-score -3.1
- RNF168 (ring finger protein 168): Z-score -3.1
- SNRNP200 (small nuclear ribonucleoprotein U5 subunit 200): Z-score -3.09
- ZNF574 (zinc finger protein 574): Z-score -3.06
- BRCA1 (BRCA1 DNA repair associated): Z-score -2.94
- LRWD1 (leucine rich repeats and WD repeat domain containing 1): Z-score -2.9
- TRAPPC4 (trafficking protein particle complex subunit 4): Z-score -2.9
- FANCD2 (FA complementation group D2): Z-score -2.89
- CREM (cAMP responsive element modulator): Z-score -2.86
- FANCM (FA complementation group M): Z-score -2.85
- SPACA4 (sperm acrosome associated 4): Z-score -2.83

Cells: hTERT-RPE1 (Retinal Pigment Epithelium Cell Line)
Setup: Drug Exposure, 15 Days, Olaparib 0.5 µM
Phenotype: response to chemicals
